Organism: Homo sapiens
Source: Enrichr library L1000 Kinase and GPCR Perturbations
Set type: genes differentially expressed after knockdown, knockout, mutation or overexpression of the named gene
Resource: https://clue.io/

Up-regulated or higher (300):
DRICH1, TF, RPS2P45, PRO2012, DMP1, TRAF3IP2, GRTP1, MRPL18, CNGB3, GRIN2D, PRDM13, CPLANE2, ADGRL3, KHNYN, FOXL1, ITPR1, CELA2A, ZIC4, ASCC2, TEX13A, TXLNG, PELP1, TRPC2, CNTNAP3B, BET1L,
CTIF, BTG4, CYRIA, LOC100507164, POLR3B, HCLS1, RBM34, OAS1, HEMK1, FAM13C, GALR2, THSD4, PTGDR, OR7C1, STRN, DDIT4, HEXA-AS1, KIF24, H2BC14, SMIM2, FAM193A, RPL19, BNIP1, NOP14-AS1, ERCC1,
CCDC81, PKD2L2, PRKN, MOAP1, TAS2R14, MED7, EN2, ZNF224, POU4F2, DOCK3, ZNRD2, GLP1R, IQSEC3, BTN2A2, LOC100287590, DIAPH3, BCL10, FBXO40, LATS1, FAM162A, MRTFA, STAM2, PRKAA2, FBXO4, H2AC17,
CD63, RAMP3, PLCH1, NPFF, PDAP1, FJX1, FNDC11, ARL14, CNTN5, ZNF355P, SGK2, PSAP, TMEM47, IKBKB, CBARP, CNTFR, TYW2, PPEF2, GON4L, CCDC40, GPR6, SNTB2, ZNF225, NKX3-2, FBXO24,
SPTLC3, RPA4, H2BC15, WSB2, H1-5, TRAPPC6A, FAM204A, NOP16, ZNF254, DGKE, PARVB, KIR3DX1, ZNF770, GNG7, MT3, OR7E24, POPDC2, ABCA4, H3C2, AKAP3, LAS1L, PAFAH2, FSCN2, RNASEH1, LMX1B,
NTAQ1, CDY1, H3C3, SEPHS2, POU3F4, SORBS3, NEUROG3, PWP1, CAPN11, SCN7A, CTNNBL1, CDX2, ABCC9, TTTY2, FGF8, H3C7, MED25, MRPL49, RPS3A, SIX5, GTPBP1, LPCAT3, IDUA, SLC12A4, MAPK8IP3,
C1orf50, GNG12, RAG2, H1-3, ABCC3, MTERF1, H3-4, PDPK1, ALPI, CLEC4E, LUZP2, TBC1D31, OGDH, LUZP1, NACA2, TNFSF15, SLC30A10, NKAIN1, H2AC18, PVT1, TNFRSF9, FLJ11292, ANKRD36BP2, ADAM3A, ATG14,
PPIAL4A, H2BC3, H4C13, UTP14A, NPC1L1, BRAF, DOC2A, COX10, CACNA1D, UNC5C, ADRA1A, VWF, RUSF1, ADRB1, BFSP2, OSBPL7, CHMP1A, P2RY2, PRY, PRDX6, P2RX3, GEMIN7, TEX28, CDKL1, SLC7A10,
HTN1, GRIN2C, ST8SIA3, HTR5A, SPCS3, STYK1, CHRNB3, MOS, RBFA, ZNF484, SART3, NKIRAS2, PHAF1, MYCNOS, GAR1, HUWE1, SCARB1, TSBP1, MYH13, ALDH1L1, TBX6, MAGEA11, TIGD6, PRKAR2B, MTSS2,
RPS12, ULBP1, PYGO1, SLC25A5, COL4A3, CA8, CACNB4, GSTT4, ZKSCAN5, WASF3, TMEM186, SPATA31C2, NUDC, KLHL36, DGKQ, MED28, IFNA6, ZNF155, BIRC3, NACC2, PF4, GP6, IL5, TNP2, YIPF6,
CACNA1B, SLC25A4, H3C1, ATXN3, FERRY3, EIF2D, PRPS1L1, DOCK6, CHRNB4, BICDL1, PTPN9, SETD4, PPP4R4, SLC25A30, CDK10, ZPR1P1, PCYT1B, NECTIN1, ZNF518A, NHLH2, SCAF4, DHDDS, TEX12, MCM3AP, NRXN2,
ZNF614, BTBD7, RPL7A, H2AC13, SPAG8, FLJ13224, LCOR, RRN3, CYLC1, AP4E1, H2AC16, INTS11, RPL13, HLA-DRB6, ECSIT, LOC257152, SFT2D2, WWOX, RPS3, FLT4, EBI3, ZSCAN2, DOCK5, TNS2, MARF1

Down-regulated or lower (300):
LINC02249, STK4, SCAMP4, NLGN3, LMBR1L, TIA1, COG2, MTHFSD, PPIP5K1, GRK1, MCM7, DENND4B, ZNF124, MADD, EHBP1L1, E2F8, NSUN5P2, DNA2, IFI16, ALKBH4, ZFTA, MGMT, CNN2, ZNF3, LCK,
HOXA3, ABCG4, ETV2, TMEM121, DKFZP434A062, LGALS14, C22orf46P, TBX19, SGSH, SLC26A1, CD300C, ACSM1, LSM14A, UTRN, RPL31, HDGFL3, MEN1, ZNF813, ACIN1, ZNF667, GGTLC2, GDAP1L1, SREK1, CDADC1, NIPAL3,
KIFC3, DND1, TAS2R16, MERTK, RELA, PPP2R2D, SPN, TFAP4, RIPOR1, NAA80, THAP12, GYS2, CLCN4, MVB12B, LOC730227, HTR6, ZMAT5, SPPL2B, VPS8, GRK2, GJC2, MCF2, IL17RC, MXD3, DDX51,
RABL6, TMEM214, SLURP1, COBLL1, PPFIA2, PIP4K2A, FASLG, MYD88, IKBKE, URB2, PLAGL2, CAPZB, EPHA3, LGALS13, CDC25B, TBC1D10B, CDC37L1, TP53AIP1, ANGPTL3, RPS15, STX10, HYAL3, NUDT13, FAM174C, CDK5RAP1,
EGOT, CSNK1A1, DYNC1LI2, CRYGB, STMN1, PIWIL2, JPT2, MBOAT7, CCHCR1, ARMC7, ZNF276, MTMR12, LOC100127972, H1-6, RAD51, NSD2, TMEM14A, PLSCR3, POU2F2, UBE2E1, TBX2, PCNT, SNU13, THEM6, SPP2,
FOSL2, HERC4, EXTL3, ZSWIM1, WDR77, OR7A17, YIPF5, ERCC8, AMZ2, HNF4A, ADAM20, REEP5, LY6E, CENPB, CEP43, PPP1CB, CTAGE9, FNDC8, EVX1, HELZ, TTC31, TCEAL4, CYTH3, RNF111, THOC1,
FAAP100, ANKRD36B, CEBPB, ERC2, KCNJ6, STAT2, MTHFR, PDE6G, LIM2, PIDD1, FKSG49, DUX1, KANSL3, KCNAB3, LOC100506571, BRF1, SS18, LILRA1, SPIN1, GABRR2, HNRNPA3, SLC5A6, PHTF1, MTCL1, SPATS2,
SCAMP1, TLK2, OPHN1, CCL16, ATP5F1D, MMRN1, ATP1B1, DCX, WTAP, MPC2, SOCS6, MLL4, METTL16, UBOX5, RB1, TADA3, CCDC86, DCUN1D4, CACTIN, PACSIN3, NAA50, PIK3C2A, POLR2J, GIPR, CAMK2G,
RNF43, STK3, ZNF783, CYREN, RHOBTB2, PFKFB4, OSM, ZNF835, DNMT3B, DDX52, ODF1, NDFIP1, IKZF4, KCTD3, MAFB, UCHL3, ELMO2, MAPKAPK2, CASR, CTF1, MLLT10, OGFR, LBH, VNN1, DBN1,
NFATC1, HOXC11, KNG1, HNRNPAB, CUL1, CCDC134, TBR1, DVL3, PRMT2IP, SUZ12, SLC12A9, SLC22A14, UBE2W, TBX4, CHMP2B, DAB1, MSANTD2, ABCD1, INPP5K, CACNG4, IFNA2, DNMT3L, OSBP, CSPG5, TUBGCP4,
TSSK1B, MBL1P, UBE2B, ANKFY1, VARS1, CENPM, TTBK2, PI4KB, NR2C1, MAP2K4, CEP250, TMEM41B, DZANK1, DARS2, NR1I2, REV1, RIMS1, CLBA1, LRRC20, GMEB1, POLR2E, PARP16, PATZ1, ACSBG2, SNX5,
PAPOLG, PRUNE1, HOOK1, TROAP, SHMT1, AIMP2, ZNF253, NFATC3, ATF6, TARDBP, NOP56, DIO1, RITA1, LOC100288594, GFRA2, GNPDA1, PBX2, ATAT1, CRCP, LARP1, KIDINS220, INTS14, MNAT1, CCDC9, DAPK2

Gene list: IRAK2 knockdown 96h HT29
